Screen: Cell-essential genes in HCC70
Species: Homo sapiens
Database: BioGRID ORCS
Description: Genes with a Scaled Bayesian Factor (BF) greater than 0 were identified as fitness genes (hits) for this cell line in this CRISPR screen. The modified BAGEL analysis computed gene-level BFs by the sgRNAs by averaging them instead of summing them. A 5% FDR threshold was used.
Cells: HCC70 (Breast Cancer Cell Line)
Setup: Timecourse, 14 Days
Phenotype: cell proliferation
Library: Human CRISPR Library v.1.1 (CRISPRn, knockout, Cas9)
Format: Pool, negative selection
Genes scored: 17995
Analysis: BAGEL
Hit criterion: Score.1 (Bayes Factor) > 0.0
Study: Behan FM (2019), PMID 30971826

Hits (905):
PRAMEF5, EIF4E, TSG101, NPIPA5, RAD17, DTL, CKAP5, ERH, SF1, UBTF, RPL7, PDPK1, ATP6V1A, IMP3, POLR1F, ANAPC10, YRDC, THOC2, NUDT21, VPS25, RPL32, PSMA5, CDC7, MAT2A, LSM7,
TCP1, PSMD11, LONP1, GINS4, PRPF31, CLP1, SRSF2, SRP54, ALG1L1P, RPL26, SRP19, LCE2A, RPS4X, RPL23, NCAPD2, RPS7, IPO11, IARS1, TICRR, RPL27A, AURKB, CCT4, LSM5, PRPF19, ELOC,
SNRPD1, RPA3, LSM2, UBL5, TYMS, SNRPG, SNRPF, SNRPE, SNRPD3, SNRPA1, SMU1, SF3B5, SF3B6, SARS1, RPS8, RPS3, RPS29, RPS28, RPS23, RPS21, RPS20, RPS18, RPS15A, RPS14, RPS12,
RPS11, RPL37A, RPL34, RPL31, RPL3, RPL21, RPL15, RGPD6, RAN, PSMD6, PSMD12, PRPF38A, PRELID1, PPWD1, POLR2A, PHF5A, PHB2, PHB1, ORC6, SNU13, NEDD8, MAD2L1, KIF23, KIF11, HSPA9,
H2BC9, H2BC7, EIF4A3, DHFR, DARS1, CDC27, BIRC5, BCL2L2-PABPN1, BANF1, ATP6V0C, EIF1AX, GINS2, RPL19, DNM2, RPA1, PUF60, TOP2A, GYPE, RPL5, HMGCS1, FAU, COPS2, SACM1L, KCMF1, RPS19,
UBE2I, HNRNPK, RPL18A, LCE1E, POLR2F, SPC24, PPIAL4G, H2BC15, PSMA6, RPL12, XAB2, RBM14, CDK1, VDAC1, SBDS, CSE1L, NAA50, RPLP1, CENPC, PPP2CA, COPS5, RUVBL2, RRM1, MED11, ARIH1,
ACTR2, UBA52, SS18L2, MAK16, PSMA3, CCNK, RPLP2, PAFAH1B1, RACGAP1, MCM7, FAM86B1, RPL17, NCAPG, POLD1, PTPN23, KCTD10, NSL1, CENPM, SRSF3, EFTUD2, CNOT3, NARS1, ESPL1, RPL13, LSM3,
PRAMEF6, RPS15, SNRPB2, PSMB4, DONSON, RBMX, DHDDS, COPB1, HINFP, IKBKG, YJU2, CDC16, TUBB, ERCC3, NUP160, RACK1, WDR43, NIP7, SNRNP200, ZCCHC9, CFLAR, MFAP1, NIFK, EIF3F, SPDL1,
POLR3F, QARS1, SMC4, CDC5L, TSR2, NSF, EIF3D, SF3B3, EEF2, CDK9, USP39, TBC1D3F, INTS9, RPL36, CPSF3, ATP6V1C1, MED6, SOD1, CARS1, MARS1, CHMP6, KANSL2, ATP6V1E1, INTS11, SKP1,
CTDP1, PSMB1, SRSF1, AP2M1, ECD, ADSL, POLR2G, RTF2, RBX1, PPP1R12A, RPS24, POLR2B, WDR33, GTF2E2, GEMIN5, COPS8, SF3B2, SEC61A1, RAD51, ATP2A2, RPL8, PPIL2, FBXW11, SNRNP27, RPAP1,
TOP1, MT1E, POLR2C, USP17L5, RPL38, POLR2H, NAT10, CIAO3, CHEK1, DUT, MCM5, RPS13, TMED10, CCT6A, YBX1, SIN3A, PMPCB, H2BC11, PRPF4, PPAT, MCM2, SRBD1, RPF2, EIF2B2, UBR4,
LSM4, RPL10A, EIF1, RBM39, MED20, ATP6V1B2, POLR2D, PSMD3, SKP2, ANKLE2, WEE1, EIF2B4, RPL11, LRR1, TARS1, PSMC3, VPS37A, UBE2N, GTF2B, DTYMK, TUBGCP5, SDE2, SGO1, APOBEC4, AP2S1,
COPB2, HEATR1, LCE1A, TTC27, METTL16, RPS25, DDX54, RPL30, PIK3CB, RHEB, TRNT1, SSU72, CENPE, PSMC4, PRC1, PSMB7, GTPBP4, WDHD1, GINS1, UFD1, IGBP1, VPS28, DDX56, CDT1, CENPK,
LARS1, SPC25, CRNKL1, SUPT16H, RBMXL1, SDAD1, LCE2C, TRIAP1, CHMP2A, RPL6, UPF1, TOPBP1, SPOUT1, U2AF2, DHX37, TRAPPC3, PSMA2, RPL7L1, CDC45, UBB, ELOB, PPIA, PPP4C, PSMB3, DPH3,
DHX15, PLK1, ANAPC1, RHOQ, CCT8, PISD, CCT2, NUP88, INTS2, ABCE1, PSMA7, GNL3, SART3, NUP85, RPS5, NOP16, NAA15, NUP50, ARCN1, UTP20, KRTAP9-4, DDB1, POLR3A, VARS1, EIF3I,
PRELID3B, ALYREF, RBBP6, CWC22, RIOK2, RPL18, CDC20, EIF4G2, SNAPC1, EIF2S3, VCP, CPSF2, POLR3B, PRPF8, LUC7L3, PKMYT1, PMPCA, TUBA1C, H2BC3, SMC1A, SNRPD2, RFC5, CENPW, SNAPC4, SNW1,
TONSL, TUT1, TXNL4A, RPL14, PRIM1, BUD31, CHERP, ATP6V0D1, PSMC6, BRF2, EIF3A, IL9R, DDX11, ELP3, SENP6, SSX4, PRPF40A, NOP58, POLR2E, PGAM4, PSMD14, HARS1, DYNLRB1, POLR2K, MED28,
SLC9B1, EIF3B, MTBP, SEC13, TNP1, DIMT1, RPS9, SF3A3, KRR1, DDX41, GPS1, MED31, RRP12, BYSL, WBP11, VCY, TUBGCP4, SAP30BP, CNOT8, MDN1, HSPD1, WDR7, GPKOW, KRTAP4-11, RRM2,
CTR9, NCBP2, DEXI, ACTR10, SOCS3, GPN2, GRPEL1, PLK4, POLR2L, RPS16, WDR82, SRSF7, HCFC1, CCT3, PPP1CB, FECH, THAP5, ENY2, MRPL34, ATP6V0A1, COPS6, NRDE2, DHX16, PPP2R1A, TAF1C,
ETF1, KRTAP9-6, RPA2, YPEL5, PNO1, ZMAT2, AHCTF1, NAPA, NUS1, MED14, MAP3K7, RRN3, PDCD7, CSTF3, TPX2, KPNB1, PCNA, DHX8, H2BC4, NUP43, THOC7, MCM6, GSPT1, FNTB, COPA,
RPL4, NUF2, ISCU, ATP6V1H, POLA2, DDX23, MTREX, ACTB, DDX47, GPN1, CCNA2, MCM3, DDX39B, LCE2B, CDC123, NUDT4, VEZF1, TRMT112, SUMO2, GTF2E1, ATP6AP2, DYNC1I2, LSM11, TUBB8, SPDYE1,
SEH1L, GAK, CDC23, SRCAP, SF3A2, RFC3, EFL1, CCT7, ATP6V1G1, 729574, PFDN6, LTO1, NCBP1, AARS1, H3C14, SLU7, NPLOC4, MED4, TMEM183A, SNAPC2, PMF1, NSA2, CHAF1A, RARS1, RPL35,
KARS1, TRAPPC2, COPS4, CENPN, PFDN5, DDX18, SON, SNF8, TNFSF10, WTAP, TAF1B, ATR, CLNS1A, H3C13, UBA1, TRIM37, FNTA, PPP1R15B, PRPF38B, SUPT5H, EPRS1, LGSN, THOC3, KAT8, HYPK,
PICALM, MUC20, NEDD1, TACC3, CFAP298, PNPT1, UBAP1, EIF2S2, HEPN1, EIF2B5, MCM4, UQCRH, CPSF6, CLTC, ATRIP, INCENP, TTC1, PREB, GARS1, H2BC6, YEATS4, PHAX, POLR3C, PLRG1, TUBGCP3,
YKT6, CDC6, MCL1, NUTF2, TFG, RBM25, CDC42, EEF1A1, BPTF, SNRNP70, TRAPPC11, RUVBL1, NUP214, GTF2H2C, TAF6, MCM3AP, BUD23, ANAPC4, MEPCE, POLE, BUB3, CDK7, RPL27, SNRPB, RPL22,
GTF3C2, FPGS, BRF1, PSMA4, HAUS5, PSMC2, RANGAP1, PSMG3, TRIP13, MMS22L, PMF1-BGLAP, GOSR2, MCRS1, HGS, FARSB, FBXO5, UPF2, HAUS3, EIF3G, USP36, PPP1R11, ZNHIT2, EIF6, DHFR2, PSMA1,
H2AC16, ATP6V1D, RPS6, PCBP1, H2BC13, RAD21, TFRC, DCTN5, STX18, GTF3A, RNGTT, ADSS2, NAA38, AFG3L2, ZNF207, TXNL4B, TCOF1, RSL24D1, UBE2M, PPP1R10, CHKA, PSMB2, LCE5A, SMC6, EIF5,
TRIM49D1, NUP98, RPS2, KCTD5, DBF4, MT1H, MMS19, H2AC14, SEC61G, GOLGA6A, ELP1, NLE1, TINF2, DEFB125, HAUS1, UTP15, LCE1F, MPHOSPH10, HPR, TAF1D, TNPO3, H3-4, COPZ1, UTP18, HNRNPL,
THOC5, KRTAP5-10, CAPZB, METTL14, KANSL3, RPL36A, ISCA1, GML, SRSF10, CIAO2B, SMC2, AQR, ATP6V1F, KRTAP5-6, YARS1, USP18, NCAPH2, CTAG1B, ATP1A1, PFDN2, OGT, TIMM13, PCBP2, VIRMA, ATP6V0B,
MED27, RNF113A, CDC73, FIP1L1, MRPS21, DDA1, CHMP7, GGTLC2, PWP2, NUP133, PRAMEF11, UBE2L3, LCE2D, TAF1A, STAMBP, PFDN1, CDC26, TPR, PPP1R8, EIF2S1, CDC37, DMRTC1, SNRNP35, CAND1, PABPN1,
POLR3K, BCCIP, TGIF1, CDK2, URI1, KIN, ALDOA, WARS1, MICOS10, RPLP0, CCT5, ZNF69, VPS18, RRS1, ATP6AP1, SPTLC2, TPRG1, DCTN2, SUPT6H, DYNC1H1, ALG11, KRTAP19-6, HNRNPC, RPL28, UAP1,
RAD1, SETD1A, NRF1, TBCD, TERF1, TOP3A, SSX1, TRAPPC5, GTF2F2, COG3, LYZL2, SMNDC1, CMAS, MCPH1, DSN1, OCIAD1, CTCF, ANAPC5, IFITM3, DDX3X, SF3A1, HJURP, LARP7, VPS16, DYNC1LI2,
XRCC5, WDR73, UPK3BL1, USP8, TUBG1, NFYB, ZNF335, PABPC1, WDR5, CENATAC, KIF14, SMC3, NMD3, ATP5MF, AMD1, PDCL, NOP14, MED30, NFS1, TXN, XPO1, NOL12, PSMD13, CTNNBL1, GMPS,
CACTIN, UBA6, FARSA, BRD8, PELO, DCTN6, USP37, SUDS3, ZNF91, MRTO4, CDK12, ERCC2, CCNB1, CRCP, AKTIP, TRAPPC13, ARPC4, GNL3L, DDX21, ELP6, IFNW1, CHD4, SRSF11, DDX46, C1D,
TLK2, NAA10, CHMP4B, PRB1, GTF2F1, CCDC93, LDHA, H2BC8, GFPT1, POLR2I, EPOP, POLR3E, PRAMEF7, TUBA1B, YWHAZ, POM121C, NOM1, LIN52, WDR75, ARL2, CCDC59, FTH1, RAE1, BDP1, CMPK1,
MAP3K8, NCAPH, TSPAN8, TAF10, DHX9, NUBP1, TCEAL7, SPRTN, HSPA8, H2AC15, EIF5B, RPAIN, RAB10, CRCT1, CCNH, KDELR3, NVL, TPT1, ZNF511, ESCO2, MIX23, MED26, EIF4A1, FBL, ACTL6A,
SSRP1, TAAR1, INTS4, DNAJC17, DUXA
